Organism: Homo sapiens
Source: Harmonizome dataset CMAP Signatures of Differentially Expressed Genes for Small Molecules
Set type: small molecule perturbation
Association: gene-small molecule associations by differential expression of gene following small molecule perturbation
Measurement: gene expression by microarray

Increased expression (99):
CLGN, CCDC85C, IL1RAP, SIRT5, EDA, ASPH, SLC2A5, AUTS2, ARAP1, BMP5, LIG3, FBXO41, QSER1, GRAMD1C, CDC42BPA, AMPD3, PAK4, ZNF112, CLIC2, SPATA31F2P, PVR, VPS37A, CLCN7, CACYBP, DNAJB4,
NFKBIL1, CDK5R1, NR5A2, PRDX2, VAMP5, POPDC3, MR1, NR3C1, ESR1, TNIK, MAPRE2, KRT19P2, SAYSD1, CD58, BGLAP, GPR27, BIRC7, TDO2, FCGR3B, MYOC, ARHGAP33, ZC2HC1C, FBN2, ATP2B4, CHD5,
SPTLC2, GNRH2, USP19, NDRG2, GSPT1, MAP2K5, SCN8A, CEP112, INHBA, GPLD1, F13A1, BMP4, ZNF783, MBD2, PPP1R37, TAS2R7, XAF1, ALK, PTGS1, HSPA6, EPHA1, SERPINA1, FKBP10, NOS1AP, CD4,
MARK2, CHRNB3, APBA1, ARC, GYG2, DIO2, CAMK1, TBL1Y, GLRX, BGN, RHEB, MTCP1, ALDH7A1, POU2F2, CD248, RAB36, GNA14, FAABTP, ZBTB22, SCAND2P, TMEFF1, CNTFR, STAT5A, NCF2

Decreased expression (98):
ACADSB AP1G2 APBB3 ARID3B ARL15 BAHCC1 C14orf93 C1orf105 CA11 CCDC170 CCDC186 CDK3 CEP97 CGREF1 CHST10 CHST11 CLCF1 CRYBB2P1 DNAJB2 DYRK3 DYSF ENO2 F2R F3 FILIP1L
GABRB2 GALNT12 GEMIN8 GNB1L GPATCH2L GPR19 GUSBP3 H2BC11 HSD17B1 IFI27 IFI6 IFNAR1 IGFLR1 KAT2A KCNMB3 KLF3 LHPP LMCD1 LRFN3 MACF1 MED15 MRNIP NIPAL2 NRGN OAS3
OSGEPL1 PEX26 PHEX PLA2G3 PLD3 PLEKHA6 PLEKHM2 PMCH POM121 PRODH RAB3A RASAL1 RBM41 RCAN3 RGS2 RIGI RIN2 RPAP1 RPAP2 RPGRIP1L RUFY2 SCAI SCGB2A2 SETD1A SLC4A8
SMPD2 SUGP1 SYBU THBS3 TMC5 TOP6BL TRMT2A TUT1 ULBP2 UPK3B USB1 VAX2 VPS39 WFDC2 XK XYLT2 YJU2 ZBTB48 ZNF136 ZNF204P ZNF254 ZNF37BP ZNF574

Set: fursultiamine-4975
